# Spinal Cord Ehp-101 Eae GSE131854 1

Organism: Mus musculus
Source: Enrichr library RNAseq Automatic GEO Signatures Mouse
Set type: genes differentially expressed between conditions of a GEO RNA-seq study

Up-regulated or higher (250):
Ldlrap1, Ssr4, Gins2, Rps13, Polr2e, Smarcd3, Rpl35, Cox14, Pebp1, Atp5f1e, S100a6, Sgk2, Psma7, Nubp2, Smim12, Nkx6-2, Tk2, H1f2, Tmem208, Ccl4, Fzd10, Mrpl23, Srm, Coxfa4l3, Unc13d,
CR974586.1, Arpc1b, Mrps24, Tcea3, Olfml3, Gsn, Lbp, Rpl27, Urm1, Ptx3, Ly86, Coa3, Gvin3, AI837181, Rab24, Ephx1, Rac2, Arpc1a, Hbegf, Tst, Camp, Trappc6a, Id3, Coro1b, Gpr84,
Lgals3, Mrpl28, Map1lc3a, Pcbp4, Bin2, Lyz2, Plcg2, Ifi27, Kif19a, Pcdhga8, 2210016L21Rik, Cox4i1, Inf2, Cox8a, Hspb8, C4b, Gm3650, Aprt, Pnkp, Bbln, Nol3, Gm29216, Fgfrl1, Atox1, Hcst,
Fau, Mpnd, Sh2d1a, Tomm6, Xlr4c, Fgd3, Pfn1, Capns1, Mrps18a, Lmna, Uqcrq, GM9747, Misp3, Bdh1, Phlda3, Antkmt, Dbp, Etfb, Smdt1, Npm3, C1qb, Adrm1, Bri3, Rps29, Snf8,
Mrpl54, AI413582, Ndufv3, Plekhj1, Ilk, Tssc4, C1qa, Tmem86a, Eif6, Uqcr10, Rpl28, Ppdpf, Snrpb, Mif, H2ac19, Gm7206, Nphs1, Mcrip2, Egr2, Cops9, 2310011J03Rik, D8Ertd738e, Tmem176a, Amdhd2, Slfn1,
Pllp, Rex1bd, Ptov1, Cuedc2, Ciart, Tspan4, Plbd1, Ndufs7, Tsr3, Gmfg, Ndufa8, Pdlim2, H2-T23, Nt5c, Haghl, Shmt2, Rnase6, Znhit2, Gtf3a, Trpc2, Znhit1, Ndufs6, Adss1, Ccl12, Ptk2b,
Igip, Cotl1, Mbd3, Akr7a5, Ndufc1, Ntsr2, Avpi1, Ltbr, Uqcr11, Lilrb4a, Dynlt1b, Rrbp1, Naxd, Ca14, Coro1a, Hk3, Rpl12, Slfn4, Calhm6, Ccr2, Bax, Oaz1, Tmem147, Anapc11, Camk1,
Arhgdig, Hhatl, Abhd17a, Nr1d1, Mdk, Tmem198b, Ndufb7, Ramp1, Slc13a3, Mrpl53, Mapkapk3, Atp5mf, Nxn, Nicol1, Lsm4, Uap1l1, Flnc, Igfbp4, Ccl9, Colgalt1, Lcat, Mag, Sh3bgrl3, Cyc1, Bhlhe41,
Themis2, Col9a3, Itgb5, Garem2, Dnase2a, Rpl41, Gamt, Ap2s1, Tma7, Plac8, Fxyd7, Polr2j, Mpst, Phpt1, Rbp1, Arf5, Flot1, Tppp3, Serhl, Tapbp, Sdhaf1, Atp5f1d, Tmem205, Slc25a45, Npepl1,
Loxl2, Hcls1, Cyb5r3, Parp3, Timm13, Gm4724, Cyp27a1, Brms1, Plac9, Cd180, Lcn2, BC029214, Ndufa11, Chmp1a, Gnb2, Cela1, Spn, Gm6158, Ppp1r14b, Tmsb10, Gpx1, C1qc, Uba52, Mrps34, Plekho2

Down-regulated or lower (250):
Tmod2, Fstl4, Amer1, Wnk3, Kcna2, Homer2, Nkrf, Vps13a, Fam135b, Uba6, Adgrl3, Cep85l, Gm8127, Ids, mt-Nd4l, Pcgf5, Dlg2, Ubr1, Btbd7, Cert1, Zfp966, Chrna7, Pptc7, Dync2h1, St8sia1,
Reps2, Gabra1, Arfgef1, Camk4, Epha6, Zfp871, Kitl, Tnks, Pcm1, Sacs, Nrcam, Zfp971, Dgkg, Ubxn2a, Ppargc1a, Kdm7a, Glra1, Dock4, Cntnap2, Elavl4, Nhs, Dmxl1, Klhl11, Lingo2, Bmpr2,
Klhl28, Lyst, Pcdhb16, Cntnap5a, Itpr1, Efr3a, Lnpk, Ggps1, Gm14399, Gnal, Gprin3, Armcx4, Dop1a, Sh3gl2, Cep170, Slc24a2, Upp2, Ttc39b, Pdpr, Slc8a1, Gm4202, Sema3c, Mcf2, Cul4b, Itsn1,
Pgm2l1, Pde7b, Hipk2, Zfp612, Ahcyl2, Map3k9, Frs2, Luzp1, Ksr2, Ptar1, Pcsk1, Gm10259, Ark2n, Cdh6, Kcnma1, Rassf4, Hmgcs2, Aff2, Plcxd2, Pakap, Ttbk2, Elovl6, Castor2, Ankrd34b, Gucy1a2,
Tubgcp5, Vps13c, Wdr31, Gm45234, Kansl2-ps, Csnk2a1-ps3, Mkln1, Zdbf2, Arhgap20, Shc3, Pdpk1, Oprd1, Xylt1, Ptpn4, Pgr, Dennd5b, Utrn, Kif3a, Map2, Arhgef12, Tcp11l1, Ano3, Eif5a2, Deptor, Zyg11b,
Tpp2, Smim17, Oprm1, Ralgapa1, Bicd1, Hspa4l, Zfp445, Chml, Lnpep, Zfp799, Unc80, Pura, Npas2, Arhgap35, Rasal2, Ank3, Atp8a2, Mrs2, Dmxl2, Scn9a, Steap2, Slc39a10, Samd5, Faxc, Cnksr2,
Usf3, Asah2, Usp32, Ankrd17, Arfgef3, Ric8b, Uprt, Atp2b3, Helz, Sh3bgrl2, Plcb4, Acsl3, Pggt1b, Hivep1, Gm18609, Pde4d, Slitrk4, Hycc2, Cdc42bpa, Cep350, Atp13a3, Senp5, Abca5, Adcy9, Lmbrd2,
Ube2n-ps1, Camsap2, Ccdc82, Gm2026, Frrs1l, Ranbp2, Heatr5b, Rgs7bp, Ptchd1, Gm10705, Akap9, Cacnb4, Pygo1, Erbb4, Ndst4, Ptges3-ps, Trpm3, Dzank1, Slitrk3, Garem1, Scn1a, Psd3, Dpp8, Usp29, Gan,
Plcxd3, Gabrb2, Foxn3, Mpp7, Kif5a, Stxbp5l, Dcc, Irs1, Dhx9, Zfp109, Lingo4, Slc9a7, Aff4, Ddx25, Unc13c, Akap11, Gm16485, Dok6, Cntnap5b, Rab3c, Col25a1, Atrnl1, Ash1l, Gpr165, Akap10,
Nalcn, 5830417I10Rik, Phlpp2, Skil, Bmal1, Fam13b, Dcp2, Igsf9b, Adcy1, Frmpd4, Arhgef9, Bri3bp, Usp34, Gm38393, Etnppl, Gucy1a1, Myo5a, Nat8f3, Xpr1, Hectd1, Mga, Kcna1, Amer2, Skic3, Nwd1

Study: GSE131854
